# LJP005 HA1E 24H-AS-601245-1.11

Organism: Homo sapiens
Source: Enrichr library LINCS L1000 Chem Pert
Set type: genes differentially expressed after treatment with a drug or compound
Resource: https://clue.io/

Up-regulated or higher (75):
GSN, SHTN1, CAV1, LTF, H2BC8, MMP9, CCND1, ELANE, H2BC7, FUCA1, CD163, CALM1, RGCC, H2BC5, RNASE1, KRT6A, PDE8B, NDRG1, SERPINB5, CD9, DUSP1, EFEMP1, S100A4, SPARCL1, SELENOP,
IRF8, PMP22, SOX9, TSC22D3, CP, PRKCB, LYZ, SLAMF8, H2BC6, H2BC21, A2M, AKAP12, GSTT1, BCAM, CLU, H2AC6, CXADR, RGS2, ALDH1A3, TMEM45A, RARRES1, NELL2, SAT1, GPX3, H2BC12L,
PERP, FOS, MKNK1, RTN1, KRT6B, KLK10, H2BC9, LGALS3, MCTP1, CHI3L1, SELENBP1, S100A8, GDPD5, PRR7, H2BC12, ACKR3, H1-2, S100A7, GLUL, C1S, SFN, PI3, IFITM3, KLK5, KRT5

Down-regulated or lower (50):
CPA3, OAS1, STK10, ISG15, DHRS2, GPX7, BBIP1, UCHL1, INHBA, LGR4, OAS3, IFIT1, EGF, CBS, MSMO1, SPINK2, BEX4, HACD1, CXCL12, STUB1, PROM1, RHOBTB3, RFC5, HMGCS1, C6orf120,
NID2, HOXC10, TCEAL9, XIST, HPGD, RPA3, MYH10, JCHAIN, INSIG1, HAPLN1, SEC22B, COL1A1, VCAN, TIMM8B, ARMCX1, ARMCX2, ARMCX3, QPCT, SPINK1, IGLV2-23, CKAP4, UXT, CRK, TXNDC9, RCN1
